Up-regulated Proteins In The Cortex Of R6/2 Vs WT PXD008099
Mus musculus, Enrichr library HDSigDB Mouse 2021

Set type: gene signatures collected for Huntington's disease research
Resource: https://www.hdinhd.org/

Genes (63):
- Scrn2 (secernin 2)
- Pts (6-pyruvoyl-tetrahydropterin synthase)
- Umps (uridine monophosphate synthetase)
- Crk (Crk proto-oncogene, adaptor protein)
- Upf2 (UPF2 regulator of nonsense transcripts homolog (yeast))
- Gprasp1 (G protein-coupled receptor associated sorting protein 1)
- L1cam (L1 cell adhesion molecule)
- Adprm (ADP-ribose/CDP-alcohol diphosphatase, manganese dependent)
- Gprasp2 (G protein-coupled receptor associated sorting protein 2)
- Adprh (ADP-ribosylarginine hydrolase)
- Trim28 (tripartite motif-containing 28)
- Hp1bp3 (heterochromatin protein 1, binding protein 3)
- Mri1 (methylthioribose-1-phosphate isomerase 1)
- Snx2 (sorting nexin 2)
- Acadm (acyl-Coenzyme A dehydrogenase, medium chain)
- Numa1 (nuclear mitotic apparatus protein 1)
- Polr2a (polymerase (RNA) II (DNA directed) polypeptide A)
- Dctn6 (dynactin 6)
- Pfas (phosphoribosylformylglycinamidine synthase (FGAR amidotransferase))
- Serpinb9h (serine (or cysteine) peptidase inhibitor, clade B, member 9h)
- Spr (sepiapterin reductase)
- Smc1a (structural maintenance of chromosomes 1A)
- Lrrc8d (leucine rich repeat containing 8D)
- Gaa (glucosidase, alpha, acid)
- Cdkn1b (cyclin dependent kinase inhibitor 1B)
- Lgals3bp (lectin, galactoside-binding, soluble, 3 binding protein)
- Snx14 (sorting nexin 14)
- Nup93 (nucleoporin 93)
- Pcbd1 (pterin 4 alpha carbinolamine dehydratase/dimerization cofactor of hepatocyte nuclear factor 1 alpha (TCF1) 1)
- Lmnb1 (lamin B1)
- Myo9a (myosin IXa)
- Lrrc4 (leucine rich repeat containing 4)
- Vim (vimentin)
- Ptbp1 (polypyrimidine tract binding protein 1)
- Nisch (nischarin)
- Sae1 (SUMO1 activating enzyme subunit 1)
- Glo1 (glyoxalase 1)
- Slc25a24 (solute carrier family 25 (mitochondrial carrier, phosphate carrier), member 24)
- Kif21a (kinesin family member 21A)
- Stat1 (signal transducer and activator of transcription 1)
- Abhd14b (abhydrolase domain containing 14b)
- Dus3l (dihydrouridine synthase 3 like)
- Taf15 (TATA-box binding protein associated factor 15)
- Tmem43 (transmembrane protein 43)
- Tbc1d24 (TBC1 domain family, member 24)
- Fbxo6 (F-box protein 6)
- Acadvl (acyl-Coenzyme A dehydrogenase, very long chain)
- Slc25a21 (solute carrier family 25 (mitochondrial oxodicarboxylate carrier), member 21)
- Fhl1 (four and a half LIM domains 1)
- Luc7l2 (LUC7-like 2 (S. cerevisiae))
- Mblac2 (metallo-beta-lactamase domain containing 2)
- Akap12 (A kinase anchor protein 12)
- Dkc1 (dyskeratosis congenita 1, dyskerin)
- Pcsk1n (proprotein convertase subtilisin/kexin type 1 inhibitor)
- Sdhd (succinate dehydrogenase complex, subunit D, integral membrane protein)
- Sec23b (SEC23 homolog B, COPII coat complex component)
- Lmnb2 (lamin B2)
- Selenoo (selenoprotein O)
- Asl (argininosuccinate lyase)
- Dis3l (DIS3 like exosome 3'-5' exoribonuclease)
- Bcas1 (brain enriched myelin associated protein 1)
- Ankfy1 (ankyrin repeat and FYVE domain containing 1)
- Smarcc1 (SWI/SNF related BAF chromatin remodeling complex subunit C1)
